Organism: Homo sapiens
Source: Harmonizome dataset LINCS L1000 CMAP Signatures of Differentially Expressed Genes for Small Molecules
Set type: small molecule perturbation
Association: gene-small molecule associations by differential expression of gene following small molecule perturbation
Measurement: gene expression by L1000 assay

Increased expression (51):
- 1060P11.3
- ADA (adenosine deaminase)
- ADD3 (adducin 3)
- AEBP1 (AE binding protein 1)
- ANGPTL2 (angiopoietin like 2)
- ANXA1 (annexin A1)
- ATM (ATM serine/threonine kinase)
- BSG (basigin (Ok blood group))
- CD24 (CD24 molecule)
- CFB (complement factor B)
- CFH (complement factor H)
- COL1A2 (collagen type I alpha 2 chain)
- COL3A1 (collagen type III alpha 1 chain)
- COL6A3 (collagen type VI alpha 3 chain)
- CRABP2 (cellular retinoic acid binding protein 2)
- DHCR24 (24-dehydrocholesterol reductase)
- DMXL2 (Dmx like 2)
- EFHD1 (EF-hand domain family member D1)
- EPB41L3 (erythrocyte membrane protein band 4.1 like 3)
- GPM6A (glycoprotein M6A)
- HLA-DQA1 (major histocompatibility complex, class II, DQ alpha 1)
- IFIT1 (interferon induced protein with tetratricopeptide repeats 1)
- ISG15 (ISG15 ubiquitin like modifier)
- KCNJ2 (potassium inwardly rectifying channel subfamily J member 2)
- LRRC17 (leucine rich repeat containing 17)
- LTBP1 (latent transforming growth factor beta binding protein 1)
- MXRA5 (matrix remodeling associated 5)
- MYOF (myoferlin)
- NEAT1 (nuclear paraspeckle assembly transcript 1)
- NEBL (nebulette)
- PAPSS1 (3'-phosphoadenosine 5'-phosphosulfate synthase 1)
- PLAGL1 (PLAG1 like zinc finger 1)
- PTP4A3 (protein tyrosine phosphatase 4A3)
- RCAN2 (regulator of calcineurin 2)
- RUBCNL (rubicon like autophagy enhancer)
- RUNX1T1 (RUNX1 partner transcriptional co-repressor 1)
- SCARB2 (scavenger receptor class B member 2)
- SERPINA1 (serpin family A member 1)
- SERPINA3 (serpin family A member 3)
- SKP1 (S-phase kinase associated protein 1)
- SLC26A2 (solute carrier family 26 member 2)
- SNX10 (sorting nexin 10)
- STC1 (stanniocalcin 1)
- STS (steroid sulfatase)
- TLR4 (toll like receptor 4)
- TMPRSS3 (transmembrane serine protease 3)
- TPSAB1 (tryptase alpha/beta 1)
- WSB1 (WD repeat and SOCS box containing 1)
- XIST (X inactive specific transcript)
- ZNF91 (zinc finger protein 91)
- ZSCAN18 (zinc finger and SCAN domain containing 18)

Decreased expression (151):
CDC42EP4 MIS12 SCAF8 DYRK1A CITED2 HMOX1 MIOS CRKL CEBPA CDR2 HSPA8 CENPA TIMM9 BRPF1 NXT1 S100P MT1X KEAP1 DDX28 TBPL1 ADGRG2 SRGN NEDD9 KPNA2 PALLD
JMJD6 TFB2M CEBPB NUP50 NUP85 IL6R RANBP6 BCL3 MT2A HSPA1A RBM15 NUP62 DNTTIP2 SOX4 BTG1 MAFF ISG20L2 RRAS2 PLK1 TSC22D2 H2AX FASTKD5 SERPINB5 GRWD1 MSH6
PPP2R2A HSPH1 MT1F DNAJA1 IDI1 COIL KIF2A MALT1 CCNA2 CDKN1B CCNF CEBPZ NUP88 NFIB TGFBR2 IMP3 TSKU RNF138 NGDN GSPT2 INPP1 WEE1 RPP38 ZCCHC2 NETO2
BASP1 ACBD3 HOXC6 ENC1 FRAT2 TRIM32 BAMBI NUP98 PPP1R8 CSRP1 SLC38A2 HSPA14 SLC19A2 RRP8 NFIL3 BLCAP FOSL1 DUSP7 ZYX CDKN1A CDC25A USP1 EIF1AY TSPYL5 ZNF281
TUBA4A MED17 EFNA1 HOPX TOB2 FOXO1 UTP3 PDS5B SACS F2RL1 GEMIN4 PPM1D CDK7 WTAP FOXO3 MT1HL1 UBE2G1 SLC6A14 ADNP TBP CXCL8 GNAS CRK TBX3 STK17A
PLK2 GABPB1 LSG1 NFKBIA MAK16 HSPA2 ADO ASF1A ATMIN AURKA CANT1 SLC30A1 XBP1 KDM5D DHRS2 PRPF4 SMAD7 RBM14 PFKP THAP12 MYC PRUNE1 CHORDC1 KRT17 DNAJB1
DUSP6

Gene list: BRD-U51951544_-666_HEPG2_6.0_h_10.0_um
